TIMM17B
Homo sapiens, CM4AI KOLF21J CRISPRi Gene Perturbation Atlas, Harmonizome

Up-regulated genes (282):
ABLIM3, ACOT1, ADAD2, ADGRE1, ADGRG3, ADRA2A, AKR7L, ALAS2, ALDH8A1, ALG10B, ALS2CL, ANGPTL3, ANGPTL8, ANKFN1, ANKRD62, AQP1, ARHGAP15, ARHGDIB, ARL11, ART1, ASAH2, ASB9, ASCL3, ASZ1, ATP12A,
ATP5PF, ATXN7L2, AZU1, B3GALT2, BABAM2, BEX3, BHLHA9, BTK, C13orf46, C15orf62, C19orf67, C1QTNF1, C1QTNF3, C1QTNF7, C2orf66, CA9, CALHM5, CAMSAP3, CARD6, CATSPERD, CCDC73, CCL17, CCL26, CD200R1, CD34,
CDC14B, CDH22, CEBPA, CEP250, CFAP74, CFI, CHRNA3, CIART, CIMAP1B, CLC, COX19, CPHXL, CRYBA1, CRYGA, CSTL1, CTSK, CYP2A6, DAW1, DCAF11, DDT, DNAAF19, DOP1A, DPH2, DSCAML1, EDN2,
EFCAB12, ESR1, F2RL2, FATE1, FBP1, FBXO40, FCGBP, FGF12, FGFR2, FIMP1, FUT3, FXYD2, FYB1, GALNT17, GBP6, GCC2, GH1, GINS1, GJB1, GJC2, GLRA3, GNA12, GOLGA6L4, GPR20, GPR55,
GPR75, GPRC5A, H2AC25, H4C13, HEATR9, HHIP, HMX2, HPD, HSD17B1, HTRA4, ICOSLG, IDI2, IL21R, IMMP2L, INSM1, IPO9, IQCH, IRX1, KCNJ2, KCNJ9, KCNK15, KCNK7, KIAA1210, KRT17, KRT20,
KY, LAMTOR4, LDLRAD2, LENG1, LGALS1, LGALSL, LMO3, LMOD3, LOC107986837, LRPPRC, LRRC24, LRRC31, LRRC43, LRRC55, LRRC63, LRRC8E, LY6L, MAGEA11, MAJIN, MALRD1, MATN4, MBNL2, MEOX2, MEX3B, MIA,
MOGAT3, MPL, MPPED1, MTR, MUC5B, MUCL1, MYO1A, NAGS, NAV3, NGB, NIBAN3, NOD2, NOG, NPIPA2, NTMT2, NUDT14, NXPH3, NYAP2, ODAD1, OOSP3, OPN1SW, OPRM1, OR10A4, OR14A2, OR56A3,
OR56B2, OR7C1, OVOL3, PANO1, PAPOLB, PCDH8, PCDHA13, PCDHGA4, PCDHGB3, PDP1, PDZRN4, PHF7, PLA2G3, PLXNB2, PNMA6F, POLE, POU3F2, PPIA, PRAF2, PRCD, PRDM1, PRELP, PTGDS, PTPRM, QNG1,
RAB36, RAB40A, RASA4, RASL11B, RGS11, RGS6, RHEX, RLN3, RNASE9, RNF125, RNF144A, RNF4, S1PR1, SACK1A, SCUBE2, SDCBP2, SERPINB10, SERPINE3, SGK3, SIX2, SLC16A8, SLC18A2, SLC24A3, SLC28A1, SLC41A1,
SLC49A4, SLC6A13, SNAP91, SNX17, SPACA5, SPAG6, SPATA31H1, SPINK5, SPMIP1, SPMIP3, SPOCK2, ST18, SULT1A3, SUN1, SYCE3, SYCP2, TACSTD2, TAS1R1, TAS2R3, TBX1, TCF3, TEX13B, TIMD4, TMEM121, TMEM212,
TMEM82, TMSB15C, TNFRSF13B, TP63, TPH1, TRABD2B, TRHR, TRIM50, TRPC7, TTC36, TTLL13, TXNIP, UFSP1, UGT1A10, UNC93A, UPK3B, UQCRFS1, VAT1L, VCX3A, VPS16, WDR48, WFDC11, XKR6, ZBTB42, ZEB2,
ZFP28, ZFP36L2, ZNF16, ZNF492, ZNF600, ZNF792, ZPBP
